Organism: Homo sapiens
Source: Harmonizome dataset Carcinogenome Chemical Perturbation Carcinogenicity Signatures
Set type: small molecule perturbation
Association: gene-small molecule perturbation associations by differential expression of gene following small molecule perturbation
Measurement: gene expression by L1000 assay

Increased expression (40):
- PPARG (peroxisome proliferator activated receptor gamma)
- NUCB2 (nucleobindin 2)
- HERC6 (HECT and RLD domain containing E3 ubiquitin protein ligase family member 6)
- CCL2 (C-C motif chemokine ligand 2)
- ATP11B (ATPase phospholipid transporting 11B (putative))
- CIAO3 (cytosolic iron-sulfur assembly component 3)
- UBQLN2 (ubiquilin 2)
- RPL39L (ribosomal protein L39 like)
- LCN2 (lipocalin 2)
- E2F2 (E2F transcription factor 2)
- DYNLT3 (dynein light chain Tctex-type 3)
- P4HTM (prolyl 4-hydroxylase, transmembrane)
- NOTCH1 (notch receptor 1)
- GNAI1 (G protein subunit alpha i1)
- MEF2C (myocyte enhancer factor 2C)
- UGDH (UDP-glucose 6-dehydrogenase)
- H2BC12 (H2B clustered histone 12)
- SNAP25 (synaptosome associated protein 25)
- TRIB3 (tribbles pseudokinase 3)
- HYOU1 (hypoxia up-regulated 1)
- AGL (amylo-alpha-1,6-glucosidase and 4-alpha-glucanotransferase)
- SLC27A3 (solute carrier family 27 member 3)
- GSTZ1 (glutathione S-transferase zeta 1)
- CCP110 (centriolar coiled-coil protein 110)
- MYLK (myosin light chain kinase)
- LPAR2 (lysophosphatidic acid receptor 2)
- DYRK3 (dual specificity tyrosine phosphorylation regulated kinase 3)
- CDC45 (cell division cycle 45)
- SARS1 (seryl-tRNA synthetase 1)
- CDPF1 (cysteine rich DPF motif domain containing 1)
- NPDC1 (neural proliferation, differentiation and control 1)
- FARP2 (FERM, ARH/RhoGEF and pleckstrin domain protein 2)
- MTHFD2 (methylenetetrahydrofolate dehydrogenase (NADP+ dependent) 2, methenyltetrahydrofolate cyclohydrolase)
- NUDT9 (nudix hydrolase 9)
- UFM1 (ubiquitin fold modifier 1)
- TMED10 (transmembrane p24 trafficking protein 10)
- EPN2 (epsin 2)
- ABHD4 (abhydrolase domain containing 4, N-acyl phospholipase B)
- BAD (BCL2 associated agonist of cell death)
- PCK2 (phosphoenolpyruvate carboxykinase 2, mitochondrial)

Decreased expression (26):
PCNA MAP7 ZDHHC6 KDM3A ADI1 EIF5 ITGB1BP1 MRPS2 OXA1L CDC25B SLC7A5 SLC35F2 RALA HAT1 HSD17B11 B4GAT1 ID2 CCNB2 GNAS TAB2 PLK1 MACF1 NFKBIA ICAM3 RNF167
RFNG

Gene list: CRCGN012_HEPG2_24H:I22
cyclosporin-a 2.49 um perturbation at 24 h in HEPG2 (Carcinogenome)
